Differentially Breast Cancer Diabetes GSE150586 1
Homo sapiens, Enrichr library RNAseq Automatic GEO Signatures Human

Study: GSE150586
Set type: genes differentially expressed between conditions of a GEO RNA-seq study

Up-regulated or higher (250):
ABCA17P, AC008522.1, AC024560.3, AC074141.3, AC093162.5, ACAP3, ADAM15, ADAMTS14, ADIPOR1, AFMID, AGR2, ALOX12, AMDHD2, ANKRD34A, ANKRD49, ANKRD9, ARFGEF3, ARRDC1, ATG16L1, ATP6V1G1, B4GALT4, BCRP3, BLZF1, BMI1, BRWD1,
C15orf62, C19orf25, C20orf204, C2orf68, C2orf72, C3orf80, CBR3, CBR4, CBX8, CCDC39, CCN4, CDC34, CDC42SE1, CDR2L, CELSR3, CEP15, CERS4, CFAP92, CKMT1A, CLN3, CMTM4, COL13A1, COMMD3, CPOX, CREBZF,
CREG2, CRIPTO, CRYGS, CRYM, CTD-2510F5.6, CUEDC1, CYB561, CYP2R1, CYSRT1, DNAJB13, DNASE1L2, DPY19L3, DRC10, DRC8, DYNLT2, EFCC1, ENTPD2, EPYC, F2RL2, FAHD1, FAM153CP, FAM162A, FAM174C, FAM177B, FAM81A,
FAM86FP, FAM90A1, FHDC1, FIBCD1, FIRRM, FKBP14, FLYWCH1, FRG1GP, FSD2, FXYD3, GALNT7, GDPD1, GEN1, GIPC1, GLRX2, GORAB, GPR137B, GPR157, GPR39, GPRC5C, GUCY2D, HILPDA, HYLS1, IGSF22, IGSF3,
IGSF8, IL17RC, IL17RE, JTB, KLK4, KRT8P12, LBX2, LHX4, LIN7A, LIPH, LSAMP, LYPLA1, MAN1B1, MATN3, MBD4, MBOAT2, MEIS3, METTL18, MEX3D, MIEN1, MINDY3, MNX1, MOSPD1, MPP7, MSX2,
MUC20P1, MXRA8, NALF2, NBPF9, NKPD1, NME6, NR1I3, OR13E1P, P4HA3, PALM3, PANO1, PAX2, PCDHGA1, PCDHGB1, PDIK1L, PERP, PEX6, PFN1P2, PIGC, PLA2G4F, PLEKHA8, PLPP5, PLPP6, PNKD, POGK,
POSTN, PPP1R3D, PRKG2, PTPDC1, RABIF, RASSF6, RNF103, RNF181, RP11-1415C14.3, RP11-15K19.2, RP11-308D16.2, RP11-33O4.2, RP11-488L18.4, RP11-666O2.4, RP11-723O4.6, RP11-822E23.6, RP11-974F13.1, RPL32P3, RPL5P30, SALL1, SAMD14, SCRN1, SCYL3, SEPTIN8, SFRP2,
SHC2, SLC12A2, SLC16A13, SLC1A4, SLC20A2, SLC22A20P, SLC22A23, SLC23A3, SLC24A2, SLC25A5P1, SLC2A10, SLC39A1, SLC45A3, SLC71A2, SOWAHA, SPATC1, SPINK8, SPRED2, SPRY4, SRPK3, ST14, SYNDIG1, SYTL2, TAS1R3, TAS2R64P,
TBC1D24, TCEA1, TGFBR3L, TIMCC, TMED3, TMEM198, TMEM50B, TMEM80, TMEM86A, TMEM87B, TMPRSS2, TRIQK, TSNAX-DISC1, TXN, TXNDC17, UAP1, UROS, VAMP8, VMAC, VSIG2, ZBTB41, ZBTB6, ZBTB7C, ZDHHC16, ZFP3,
ZIC2, ZMYND19, ZNF107, ZNF137P, ZNF223, ZNF230, ZNF248, ZNF283, ZNF350, ZNF418, ZNF432, ZNF443, ZNF528, ZNF547, ZNF577, ZNF597, ZNF610, ZNF652, ZNF701, ZNF708, ZNF8-ERVK3-1, ZNF841, ZNF879, ZNF887P, ZYG11A

Down-regulated or lower (250):
CH507-42P11.8, IFI35, CTLA4, HLA-B, DLX2, CD320, ERRFI1, PDZK1, ARC, RAPGEF2, F3, FADS3, SGK1, PLSCR1, CYP39A1, IL20, PML, HBEGF, FOSB, BAG3, AC010980.2, PC, MID1, PPP1R15A, WNT6,
SSC4D, PPIE, SLC6A16, APOL1, PPP3CA, ACACB, CCN1, TUBG2, PNRC1, PTGDR2, TARS3, IRF2BPL, PRDM11, GAB2, PLCL1, DUSP15, FLT1, TRNP1, PLEKHG2, STAT3, DUSP2, ADAMTS1, TPTEP1, FREM2, USP2,
CD69, SLAIN1, HDAC6, VWFP1, CAP2, SERPINA3, DIRC3, NAP1L5, GADD45B, DIAPH2, NR4A1, PHLPP1, NTRK2, TBC1D1, MCL1, DAAM2, IFI44L, CYP2B7P, STC1, IFIT3, ZNF385D, MT2A, EPB41, SBSPON, JUND,
RTN1, APOL3, GBP4, VTCN1, BTG2, TRIB1, STX11, CCNL1, ZFAND5, MYC, TLR3, RBPMS2, LINC02572, NLRC5, GDAP1, IDO1, DSCAML1, HSPB8, NCOA7, HLA-F, NT5C3B, MT1X, RGCC, NFKBIA, ASXL1,
EGR1, RBPMS, IFITM1, CCNI, CCDC86, IL1B, SRGN, DCAKD, RGS1, FAM135A, CDC14A, USP11, SLC8A1, CSRNP1, JUN, L3MBTL4, CREM, SLC25A25, IL27RA, JUNB, SLCO5A1, KLF6, PITPNM2, DYRK3, IGHV4-39,
ODC1, LAMA3, WARS1, ATF3, SCARB1, HLA-E, PLAT, FAR2P2, HLA-DQB1, BTN3A2, GLA, LRP5, PGR, TNFAIP3, IGHG1, PDE8B, IGSF1, APOL6, SIN3A, TOX2, TSPYL2, CPEB4, TAP2, PDE5A, ZFP36,
ATP10D, PER1, ATF5, IER2, NFIL3, SOCS3, LAP3, ACADS, ETS2, ZDHHC2, ELMO1, CHODL, ANXA8, IMMP2L, SSTR2, UBC, SAT1, UVRAG, ADGRE5, SLC26A2, PPP4R4, TENT5B, SDC3, ADRB2, TLN2,
XKR6, NRAS, BTN3A3, AKAP7, KIF13A, TFCP2L1, ZMAT4, PEG3, SUSD3, RHOBTB1, KLF10, RBM24, LDHB, PLOD3, HLA-DMA, BCL2A1, HLA-C, TMEM47, PALM2AKAP2, CYP4F12, MOCS1, CHPT1, HLA-A, TAP1, IRF1,
HERC5, PSMB9, TAF1C, KANSL1, CEBPB, CNKSR3, COL4A6, FRMD3, SDC2, FOS, EPHA4, PLAAT3, SLC2A3, PNMA3, MYOZ1, CMPK2, NUB1, HERC6, GBP2, PINX1, SP140L, RP11-385D13.1, CD83, CORO6, CUL1,
SLC7A2, CD74, SEMA6A, DLC1, SOD2, CCDC85A, LRFN4, IGHV1-18, BATF2, TXLNG, PPTC7, GBP1P1, KCNA2, USP32P2, B3GNT5, CTNND2, NOCT, DDX24, SCML1, GBP1, TRIM16, TNFRSF4, IRX1, DUSP1, BEST1
